# VU-0403126

Organism: Homo sapiens
Source: Enrichr library LINCS L1000 Chem Pert Consensus Sigs
Set type: genes differentially expressed after treatment with a drug or compound
Resource: https://maayanlab.cloud/sigcom-lincs/#/Download

Up-regulated or higher (246):
ADAM10, ADCY1, ADD2, AGBL5, AGTR1, AHCY, AHR, AHSG, AKR1C1, AKR1C2, AKR1C3, ALB, ALCAM, ALDH3A1, ALDH3B2, ALOX5, AMIGO2, ANPEP, ANXA4, APOD, APOH, AQP1, AREG, ARF6, ARMCX1,
ARNT2, BCL11A, BUB3, C3, CA12, CA2, CAMK2N1, CASP10, CASP8, CCDC170, CD40, CD58, CDC20, CDH1, CES1, CHGB, CHI3L1, CLC, CLCA2, CLIC5, CLMN, CLU, CNOT4, CNPY3, COG2,
CP, CRABP1, CSTA, CTNND1, CTSH, CUTA, CYP4B1, DCT, DDAH2, DKK1, DLK1, DNAJA3, DNAJC12, E2F2, ECE1, EDN3, EFHD1, EIF2S3, ELANE, ELF3, ERGIC3, ESR1, EXT1, EYA2, FCGBP,
FEZ1, FGFR2, FMO3, FOLR1, FOXG1, FTH1, FXYD5, GABRP, GALC, GFAP, GLDC, GNAS, GPAA1, GRB7, GRIA2, GSDME, GSTA1, GUSB, HBB, HEBP2, HEY1, HEY2, HHEX, HMGA1, HMGCS2,
HMGN3, HSPA4, ID1, IER5, IGFBP2, IL20RA, INHBB, ITGA3, JCHAIN, KCNK3, KRT13, KRT15, KRT19, KRT23, KRT5, KRT7, KRT8, KRT81, LBP, LMO2, LTBP2, LTF, LY6E, LY75, MAGEA3,
MAGEA6, MAMLD1, MAP7, MBOAT2, MBOAT7, MLPH, MME, MMP7, MS4A3, MSLN, MT1F, MT1G, MT1H, MT1HL1, MT1M, MT1X, MTCL1, MUC16, MYOF, MYRF, NDRG2, NDRG4, NEDD9, NFASC, NLRP2,
NPIPB3, NPY1R, NRCAM, NT5E, NTRK2, NTS, OBSL1, OLFM4, OLFML2A, OXTR, PADI2, PAX5, PBX1, PEA15, PERP, PIK3R1, PLAC8, PLIN2, PLPP2, PLXNB2, PLXND1, PODXL, PON3, PPL, PPOX,
PPP1CB, PRAME, PRG2, PRKD3, PROM1, PRPF6, PRR15L, PTPRK, PUF60, PXDN, QRSL1, RAB13, RGCC, RIMS2, RNASE2, RTN2, S100A8, S100A9, SCAND1, SCGB1A1, SCGB1D2, SCGB2A1, SCGB2A2, SCGN, SCPEP1,
SCUBE2, SDC1, SEC14L1, SEMA5A, SERPINA1, SERPINB5, SEZ6L2, SH2B2, SIDT1, SLC15A2, SLC26A3, SLC5A6, SLCO1B3, SLPI, SNAP25, SOX17, SRGN, ST6GAL1, STARD7, STC2, STEAP3, TACSTD2, TCF7, TF, TFRC,
TGFBI, TGFBR2, TM4SF4, TM9SF3, TNFSF10, TNS3, TOR3A, TP53I3, TPD52L1, TRAF3IP2, TRIM16, TRMT2B, TSPAN13, TST, UCP2, UGT2B15, UGT2B28, UPK1B, VTCN1, WEE1, ZFP36L2

Down-regulated or lower (250):
ABCC4, ACAT2, ACSL1, ACTA1, ACTA2, ADAMTS1, AHCYL2, AK1, AKAP12, AKAP8L, ALDH1A3, ALOX5AP, AOC1, AP1S2, ARG2, ARHGAP6, ARL6IP5, ARMC8, ASPN, ATP6V1B2, ATP6V1D, ATP6V1G1, BAG2, BCL2A1, BEX3,
BIN2, BIRC3, C1QA, C1QB, C1QTNF3, C1R, C1S, C3AR1, C5AR1, CASP7, CCL19, CCL20, CCL4, CCL5, CD2, CD3D, CD84, CDA, CDC14B, CEACAM6, CELF2, CHIC2, CILP, CITED2, CKB,
CLEC2B, CNN1, COL15A1, COL16A1, COL5A1, COL5A2, COLEC12, COMP, COPS7A, COX7A1, COXFA4L2, CPE, CRISPLD2, CSRP2, CTH, CTSK, CTSZ, CUX1, CXCL1, CXCL13, CXCL14, CXCL9, DAPK1, DCN, DDAH1,
DEFB1, DEGS1, DES, DPP4, DUSP1, EIF1AY, ELOVL4, ENO2, EPB41L3, FAP, FBLN1, FCGR2C, FER, FGL2, FNBP1, FOS, FYB1, G0S2, GABARAPL1, GALNT11, GAS1, GFPT2, GNAI1, GNAQ, GOLM1,
GPX3, GUK1, GULP1, GZMA, HERC5, HLA-DPA1, HLA-DPB1, HMGCS1, HMOX1, HOPX, HOXC10, HOXC6, HSPB8, IFI44, IFI44L, IFRD1, IFRD2, IGF1, IL1B, IL32, IL6, IL7R, IMPA2, INHBA, INPP5F,
ISG15, ITGAM, ITM2A, JMJD6, JPT1, KCNK1, KCTD12, KDELR3, KDM3A, KDM5D, KDSR, KLF10, KLHDC10, KLHL21, KLK3, KPNB1, LAMA2, LGALS3BP, LHFPL6, LSM5, LY96, MAF, MAFB, MED21, MGP,
MMP3, MPC1, MS4A4A, MSRB2, MXI1, MXRA7, NBL1, NDRG1, NFATC3, NIP7, NMRK1, NPC1, NQO2, NR4A1, NR4A2, NUP85, NUPR1, OAS1, OPTN, OSBPL1A, PAEP, PCOLCE2, PDGFRL, PEG3, PELO,
PGAM1, PIPOX, PLA2G2A, PLN, PLOD2, PLS3, PPP2R5E, PRDX4, PRKACB, PRKCQ, PRRG4, QKI, RABGGTB, RAMP1, RARRES2, RDH11, RGS1, RGS2, RHOB, RNF13, RPS4Y1, SCD, SECISBP2L, SELENOW, SERPINB6,
SERPINE2, SERPINF1, SFRP4, SLA, SLC4A4, SLC7A8, SMAD1, SMCO4, SMS, SNAPC1, SNRK, SNX10, SOBP, SORBS1, SPINK1, STK39, SULF1, SYNE1, TAGLN, TAOK3, TARP, TCEAL9, TCFL5, TENT5A, THBS4,
TIAM1, TIMP3, TLR4, TMEM135, TMEM45A, TNFAIP6, TNFAIP8, TNS1, TOX3, TSPAN1, TSPAN8, TUBB2A, TUBB2B, TUFT1, TULP3, TWIST1, TXN, TYROBP, UAP1, VKORC1, VPS28, ZCCHC24, ZEB2, ZNF430, ZWILCH
